Gene set: CPC006 HT29 24H-BRD-K43620258-80.0
Species: Homo sapiens
Database: Enrichr library LINCS L1000 Chem Pert
Set type: genes differentially expressed after treatment with a drug or compound
Resource: https://clue.io/

Up-regulated or higher (215):
AASS, ABCA1, ABCA4, ABHD2, ACTG1, ADCYAP1, ADD3, ADH5, AHR, AKR1B1, AKR1C2, ALDH1L1, ALDH3A1, ALDH7A1, ALDOB, ALOX15, ALOX5AP, ANGPT2, ANKRA2, ANKRD12, ANP32A, APOB, APOE, ARFGEF1, ARHGAP28,
ARHGEF3, ASB4, ASRGL1, ATG9A, ATP2B1, ATP2B3, B3GALT1, BAHCC1, BCL6, BMP3, BNC2, BRD3OS, BTG3, C11ORF48, C2CD5, C5, C6orf47, CACNA2D2, CACNA2D3, CAP1, CAPG, CAPRIN1, CAPZA2, CARD10, CAV2,
CBLL1, CCDC106, CCDC144A, CCHCR1, CCKAR, CCL25, CCND2, CCR9, CD40, CD79B, CD81, CDC14A, CDH3, CDHR1, CDKN3, CEBPD, CENPI, CEP76, CFH, CGGBP1, CHN2, CHRNA9, CLN3, CNTN1, COL1A1,
COLGALT2, CORT, COTL1, COX7C, CPA2, CPD, CPED1, CRBN, CREB1, CREM, CSF2, CSN1S1, CTRB2, CZIB, DCAF10, DCAF11, DDX31, DICER1, DNAH9, DNAJB1, DNMT3L, DPM2, DSG2, EDEM3, EHD1,
EHD3, EI24, EIF1AX, ELAVL1, ENDOU, EOLA1, EP300, EPHA3, EPN2, EPOR, ERAP1, ERGIC3, ERLIN1, ESR1, EZH1, FAAP100, FAM149B1, FBXL12, FOXJ2, FOXRED2, FSCN1, GAA, GABRB3, GAPVD1, GCFC2,
GDI2, GRID2, GRM4, GTSE1, GUCY1B1, HBS1L, HDC, HEBP1, HEMK1, HLA-C, HLF, HLTF, HRC, HSD17B11, HSPG2, HUS1, ICAM3, IKBKB, IKBKE, IL17RC, IL21R, IL22RA1, INHBE, INTS3, INVS,
IRS4, ITGAV, JUN, KBTBD2, KDM4A, KDM4B, KIF15, LIMCH1, LINC03124, LSM14A, MAIP1, MARS1, MBNL2, MNAT1, MPC2, MPIG6B, MTERF4, MVB12B, NALF1, NAXD, NOTCH1, NPBWR2, NPC1, NPM1, NPRL3,
NR4A1, NRF1, NRXN2, OAT, OR2B2, PAX4, PCCB, PKLR, PKP3, PLCE1, PLS1, PMM2, PMP22, POLD4, PPARG, PRKAG2, PROM1, PROS1, PTK2B, RAC2, REEP5, RNF34, RPA2, RRP8, RUNX1,
SMC1A, SPACA9, SSBP2, STIMATE, SYNGR3, TAX1BP1, TBC1D1, TCERG1, TKFC, TMEM39B, TRIM13, UNC93B1, VAV3, VWA7, XPNPEP2

Down-regulated or lower (241):
ABHD5, ACTB, ACTR3, ACTR5, ADAM3A, ADAM5, ADAMTS2, ADAMTS7, ADCY1, ADCY2, ADGRA2, ADGRE3, ADRB2, AGGF1, AGK, AHCYL2, AJAP1, AKR1C1, ALAD, ALDH6A1, ALPL, ALX3, AMD1, AMH, ANKHD1,
ANKLE2, ANKRD2, ANKRD36BP2, ANXA2, ANXA3, APAF1, APOA1, APP, ARAP3, ARHGAP26, ARL1, ARL6IP4, ARMC8, ASB1, ASB8, ASGR1, ASNS, ASTN1, ATP2A3, ATP2B4, ATP5MJ, ATP5PF, ATP6V0A1, ATP6V0A2, ATP6V1D,
ATP8B4, BACH1, BAD, BBLN, BBS7, BCAR3, BCKDHB, BCL6, BDH1, BMP1, BTF3, BTN3A1, C14orf93, C7, CACNA1I, CACNG1, CACNG2, CALD1, CALM3, CALU, CAP2, CAPN1, CAPN3, CARS2, CCDC33,
CCDC92, CCL18, CCL22, CCNC, CCNK, CCT5, CD164, CD47, CD86, CDC123, CDC14A, CDC16, CDC25A, CDC42EP3, CDH18, CDH2, CDHR5, CDK16, CDKL5, CENPA, CENPN, CES3, CETP, CHERP, CHML,
CHRNA4, CHST3, CIAO3, CLDN11, CLEC5A, CMA1, CMPK1, CNGB3, CNOT4, CNTNAP1, COA1, COL1A1, COL4A6, COL5A1, COLEC11, COPB2, COX6A1, CPNE3, CRK, CRYBB1, CTAG2, CTRL, CUL4B, CYP1A1, CYP2C9,
DAXX, DBN1, DCAKD, DEGS1, DLX4, DMD, DNAJB5, DOCK9, DOT1L, DPYS, DUSP3, EED, EFCAB14, EFNA4, EGFR, EIF4EBP1, ELAC1, ELAVL4, ELF4, EPHA4, EPS8L2, EPX, ESRRA, FAM120A, FBXO5,
FBXW4P1, FCAR, FCGRT, FDPS, FERMT2, FGFR2, FLJ11292, FOLH1, FUT2, FXYD3, FXYD7, GABPB1, GABRG2, GAS7, GFI1B, GK, GNAS, GNB3, GOLGB1, GPLD1, GPX7, GRB14, GRIA3, GRK3, GTF2E2,
GUCY1A2, H1-1, H2AC4, H2AC6, H2AC8, HAMP, HFE, HPCA, HROB, HS6ST1, IFRD2, IKBKB, IKBKE, IL1R1, JMJD6, KCNK15, KIF14, KIFBP, KYAT3, LAGE3, LBR, LHFPL6, LRRC41, LSR, MACF1,
NENF, NR4A3, NRAS, NT5DC2, NTRK2, NUP133, NUS1P3, OXCT1, PAICS, PCM1, PIP4K2B, PLCB3, POLG2, PRKACA, PRMT8, PTK2, PTPRC, RAB27A, RECK, RETREG1, RPN1, RPS6, SACK1E, SATB1, SPAG7,
STAT5B, SUGCT, TEDC2, TFDP1, TIMM17B, TOR1A, TRAM2, TSPAN4, TUBB6, TXNL4B, UBE2L6, WASF3, WNT6, ZC2HC1C, ZNF862, ZSCAN2
